# Stabilizing Dgcr8 Alleviates Osteoarthritis GSE121029 2

Organism: Mus musculus
Source: Enrichr library RNAseq Automatic GEO Signatures Mouse
Set type: genes differentially expressed between conditions of a GEO RNA-seq study

Up-regulated or higher (250):
Abra, Acadvl, Aco2, Acsl6, Acta1, Actc1, Actn2, Actn3, Adss1, Ak1, Aldoa, Amd1, Ampd1, Ankrd2, Ankrd23, Apobec2, Art1, Asb5, Atp1a2, Atp2a1, Atp5f1a, Atp5f1b, Atp5f1c, Atp5f1d, Atp5f1e,
Atp5mc1, Atp5mc3, Atp5mf, Atp5mg, Atp5mj, Atp5mk, Atp5pb, Atp5pf, Atp5po, BC023105, Ca3, Cacna1s, Camk2a, Casq1, Ccng1, Cd74, Cdc34, Chchd10, Chchd2, Chchd3, Cib2, Ckm, Ckmt2, Cmya5, Coq10a,
Coq8a, Coq9, Cox4i1, Cox5a, Cox6a2, Cox6c, Cox7a1, Cox8b, Coxfa4, Cryab, Csde1, Ctss, Cyc1, Cystm1, Des, Dnajb5, Dusp1, Eef1a2, Eno3, Fabp3, Fbxo40, Fem1a, Fhl1, Fitm1, Fsd2,
Gapdh, Gbp2, Gm10053, Cycs, Gm28438, Gm29216, Gm4841, Gmpr, Got1, Gpd1, Gpnmb, Gpt2, Gpx4, H2-Aa, H2-Ab1, H2-Eb1, Hjv, Hrc, Hspb6, Hspb8, Idh3a, Idh3b, Igfn1, Igtp, Iigp1, Itgb1bp2,
Jph1, Jph2, Jsrp1, Kcna7, Kcnc1, Klhl31, Ldb3, Ldha, Macrod1, Mb, Mdh1, Mdh2, Mmp12, Mpc1, Mpc2, Mrpl12, Mrpl42, mt-Atp6, mt-Co1, mt-Co2, mt-Co3, mt-Cytb, mt-Nd1, mt-Nd2, mt-Nd3,
mt-Nd4, mt-Nd4l, mt-Nd5, mt-Nd6, Mtln, Mtrnr2l7, Mybpc1, Mybpc2, Mybph, Myh2, Myh4, Myl1, Mylk2, Mylk4, Mylpf, Myom1, Myom2, Myot, Myoz1, Ndrg2, Ndufa12, Ndufa13, Ndufa2, Ndufa5, Ndufb10,
Ndufb11, Ndufb2, Ndufb5, Ndufb8, Ndufb9, Ndufs2, Ndufs3, Ndufs7, Ndufs8, Ndufv2, Neb, Nexn, Nmrk2, Nr4a1, Nrap, Obscn, Pacsin3, Park7, Pde4dip, Pdha1, Pdk4, Pdlim5, Perm1, Pfkm, Pgam2,
Pgk1, Pgm2, Phka1, Phkb, Phkg1, Phlda3, Pink1, Pkia, Pkm, Plaat3, Prkab2, Prkag3, Ptp4a2, Pvalb, Pygm, Retnla, Rpl3l, Rtn2, Rtn4, Sar1b, Scn1b, Scn4b, Sdhb, Selenow, Sh3bgr,
Slc16a3, Slc25a4, Slc2a4, Smarcd3, Smox, Smpx, Smyd1, Snta1, Sod2, Srl, Sucla2, Synm, Synpo2, Sypl2, Tagln, Tcap, Timm23, Tmem109, Tmem182, Tmem38a, Tmem65, Tmod4, Tnnc2, Tnni2, Tnnt3,
Tob1, Tpi1, Tpm1, Tpm2, Tppp3, Trdn, Trp53inp2, Ttn, Ube2b, Ucp3, Ugp2, Uqcc2, Uqcr10, Uqcr11, Uqcrb, Uqcrc1, Uqcrc2, Uqcrfs1, Uqcrh, Uqcrq, Vdac1, Vdac3, Xirp2, Zbtb47

Down-regulated or lower (250):
4930438A08Rik, 6430548M08Rik, AB124611, Acly, Actb, Actn1, Actr3, Adgrg3, Adpgk, Agtrap, Akna, Aldh2, Alox5, Alox5ap, Angptl7, Ankrd13a, Anxa1, Apobr, Apod, Arhgap30, Arhgdib, Arid3a, Arpc1b, Arpc5, Arrb2,
Asap1, Asprv1, Atp11b, Atp2a2, Atp2a3, Atp8b4, B3gnt2, B4galnt1, B4galt6, Bglap, Bglap2, Bgn, C1qtnf3, C5ar1, Camp, Ccnb2, Ccnd3, Cd177, Cd19, Cd300lf, Cd33, Cd37, Cd5l, Cd79a, Cd79b,
Ceacam1, Cebpe, Cfl1, Chi3l1, Chil3, Cited2, Ckap4, Clec5a, Cmtm6, Cmtm7, Col11a1, Col1a1, Col1a2, Col3a1, Col5a1, Col5a2, Col6a1, Col6a2, Comp, Coro1a, Coro7, Cotl1, Csf2rb, Csf3r, Cthrc1,
Ctsg, Cxcl12, Cxcr2, Cybb, Cyfip2, Dmp1, Dnmt1, Dock2, Dock8, Eef1a1, Lbp, Elane, Evi2b, Fam107b, Fasn, Fbxo32, Fcna, Fcnb, Fgr, Flna, Fmnl1, Fmod, Fn1, Fpr2, Fus,
G6pdx, Gas6, Gdpd2, Gfi1, Gmip, Gnai2, Grk6, Grn, Gsr, Hck, Hcls1, Hjurp, Hk3, Hmgb2, Hmgn2, Hmox1, Hnrnpf, Hp, Hvcn1, Ifitm1, Ifitm6, Igfbp4, Igha, Ighg1, Ighg2c,
Ighv5-9-1, Igkc, Igsf6, Ikzf1, Iqgap1, Itgam, Itgb2, Itgb2l, Itgb3, Jchain, Kif21b, Lasp1, Lbr, Lcn2, Limd2, Lipg, Lmnb1, Lrch4, Lrg1, Lta4h, Ltf, Lum, Ly6c2, Ly6g, Ly75,
Map3k9, Map4k2, Mapk13, Marcksl1, Mast3, Mcemp1, Mcm5, Mcm6, Megf9, Mgam, Mgst2, Mmp2, Mmp25, Mmp8, Mmp9, Mpo, Ms4a3, Mxd1, Myb, Myh7, Myh9, Myo1f, Ncapd2, Ncf1, Nfam1,
Ngp, Nin, Padi4, Pag1, Parvg, Pgd, Pglyrp1, Pi16, Plac8, Ppbp, Ppm1m, Ppp1r18, Pram1, Prss34, Prss57, Cap1, Prtn3, Ptpn7, Ptprc, Pygl, Rab27a, Rab3d, Rab44, Rac2, Rasgrp4,
Rcc2, Retnlg, Rflnb, Rhog, Rin3, Rnf144a, Rps6ka1, S100a11, S100a8, S100a9, S1pr4, Sbno2, Sell, Selplg, Sema4a, Serpina3n, Serpinb1a, Sgms2, Siglece, Siglecg, Slc2a3, Slc40a1, Slc4a1, Slfn4, Slpi,
Sned1, Sorl1, Sort1, Sparc, Spib, Spn, Srgn, Syk, Tbc1d8, Tkt, Tln1, Tmem164, Tnn, Tor4a, Lcp1, Trem3, Treml6, Trf, Tspoap1, Tubb5, Vasp, Vcam1, Vsir, Wdfy4, Wfdc21

Study: GSE121029
